Gene list: Gain-Of-Function G9A Drive Oncogenesis GSE147427 1
Species: Homo sapiens
Database: Enrichr library RNAseq Automatic GEO Signatures Human
Study: GSE147427
Set type: genes differentially expressed between conditions of a GEO RNA-seq study

Up-regulated or higher (250):
DOCK9, KRT18, CPA4, PTX3, THBS1, MAFB, ANXA1, PDGFC, CBX6, DPYSL3, MB21D2, PLPPR2, TGM2, KRTAP2-3, LOXL2, IRS1, TBL1X, FSCN1, RPIA, SDC4, GREM1, CREB3L2, S1PR1, VEGFC, PTGES,
RPS27A, TRIM58, FOSL1, DNAH5, MYH9, CSF1, ROBO4, MYOF, S100A2, NRG1, COCH, SLC16A3, SERP1, C11orf68, LMO7, NUAK1, IFI30, KRT75, ADAM19, CPED1, ARF4, AMIGO2, RPSA, CAVIN1, TMEM158,
EPHA2, PDE4DIP, BCL9L, SLC37A2, PCLAF, EEF1A1, YDJC, SRPRA, ACTN1, APOBEC3B, DYNLRB1, ANKRD1, IL7R, SERPINE1, ACAT2, SLC14A1, DDA1, B3GALT5, SH3RF1, SERINC2, LRRC15, KRT80, TUBA4A, LRATD2, SLC39A8,
VGLL3, DHFR, AKR1C1, ARHGAP29, SLC29A1, CAV1, IL6, PDE5A, SCG5, LMLN, RPL7, SLC7A1, DKK1, AARS1, TMEM45A, TNFSF15, BEX1, TLN2, TXNRD1, EHD1, PGRMC1, SLC10A3, XBP1, LASP1, MAGEC1,
NECTIN1, SAPCD2, STC2, SRGN, CXCL1, NGFR, IL1R1, FHL2, KYNU, KRT86, RPL5, MARCHF4, DOT1L, NLRP3, KCNE4, DNMBP, EFHD2, GPR176, SET, PYCR1, ESD, RP11-641D5.1, HMOX1, MYPN, RPS3A,
TINAGL1, TFPI2, EEF1A2, NFATC3, MT2A, USP40, BMAL2, RTL9, PPP1CC, SMAD3, GPRC5A, RAB27B, DSP, ERRFI1, AJUBA, PHLDB2, RND3, PMAIP1, EIF4EBP2, KATNAL1, TMED4, IL1B, VCX3A, BIRC3, HSPA8,
GATA2, PABPC1, MSN, SS18, JUN, SERPINB2, GADD45A, ADD2, ANPEP, CCND1, ELF4, EFNB2, KLHDC3, DUSP9, ZFP36L1, ANLN, RRM2, ALCAM, OTULINL, FST, HSD17B10, PTPRR, C19orf48P, ARL2-SNX15, SLIT2,
CRIM1, REPIN1, FOSL2, KCNMA1, UAP1, CLDN11, KCNG1, QKI, ESM1, MME, MYBL2, TBX3, E2F7, RPL9P8, FLNB, NETO2, SDC1, ZNF114, ODC1, TNRC18, SYTL2, ADAMTS1, FEZ2, SNRNP27, COL12A1,
NFIX, FLNA, CCNE2, TGFBR1, TAGLN2, STK40, POLR2A, SNX15, DHCR24, ARHGAP1, LAMB3, SFRP1, NUDT19, JUND, SNAPC1, TPM1, AXL, KIF18B, ELL2, ENTPD7, ANKRD52, RPS2P5, WNT5A, GINS3, CDC25A,
PTMA, KRT81, CD24, FBL, IRAK1, PLCXD3, ATP10D, NF2, PLAU, DAP, MMP1, SERPINB7, EMB, FADS1, SLC2A4RG, TLR4, PTPN14, PLK2, ADRB2, RGS2, FN1, AK5, MUC13, CCN1, SSR3

Down-regulated or lower (250):
EEIG1, VGF, FBXO32, HLA-DMB, RGS1, COL18A1, MITF, USP53, IGFBP5, ST6GALNAC2, PLP1, MXI1, CADM4, QPCT, IRF4, AKIRIN1, GPNMB, ITGB3, TBC1D16, TIMP1, TUBB2A, PCBP4, ADAM23, SLC11A2, NAB2,
PIK3R3, PRKAR1A, UBL3, LAMA1, LYST, LHFPL2, PMEL, NAMPT, CELSR2, GAS2L3, BHLHE40, ARHGEF40, ST3GAL4, CSPG4, SLC23A2, TTYH2, CTHRC1, PBXIP1, SORBS1, CAPN3, STAT1, GALNT1, C1orf21, STXBP1, DUSP6,
PHLDA3, SPARC, CGGBP1, AL513122.2, RAB27A, ECM1, HMG20B, GAS7, PLEKHH1, TXNIP, SLC5A3, TRIB2, COL9A3, GPR137B, TF, LOXL3, CHST3, TUBB4A, SLC16A6, DAAM2, BEST1, G3BP2, ENAH, LAMB2, ARMC9,
CDC16, HLA-DMA, TNFRSF19, CEACAM1, HLA-DRB1, ITPKB, CCSAP, ADCY1, NUP50, CHL1, EHMT2, KAT2B, NR4A3, SERPINA3, SOX10, TRIM2, SDC3, CD63, SDCBP, NBL1, MERTK, HLA-DPB1, ATF6B, PSAP, APOD,
HELZ2, SLC26A2, HLA-DOA, NCK2, P2RX7, GPR155, SEMA3B, TUBA1A, TSPAN15, MCAM, C1R, SHTN1, CLMN, WDFY1, OTUD7B, HLA-DRA, EHBP1, TDRD7, CD74, SORT1, GJB1, SVIL, TNFRSF14, USP18, IFI16,
SPTSSA, SPSB1, MEGF8, DTX3L, ETV5, TBX2, MPZ, C10orf90, LGALS3, TMEM255A, SARM1, BCAS3, LZTS1, IFI6, S100B, SLC13A3, HLA-DQB1, ERBB3, TMEM63B, ESRP1, DAG1, HLA-DPA1, CADM3, MCOLN2, PRKD3,
IFITM1, C1S, MFAP3L, SLC30A1, ADGRG1, OPHN1, CLCN3, PON2, EGFL8, MBP, HEY1, HLA-DRB3, GYG2, CA8, BAMBI, SOX6, MLANA, CFL1, GALNT2, SEC23B, TBC1D14, NUCB1, GNPTAB, MGAT5, SLC1A4,
NLGN1, IGSF8, RAB38, SERPINE2, ARHGAP19, APOE, ICAM1, RAB15, GMPR, GPAT4, LITAF, CITED1, HLA-DRB5, PODXL, SLC24A5, HTR2B, PLEKHA4, TAP1, HLA-E, RAB5B, PARP9, PCDH7, AEBP1, PMP22, FNDC3A,
DCT, PRDM7, KIF5C, LOXL4, MFSD12, SEPTIN9, GPM6B, SLC2A1, NRP2, MELTF, FMN2, PI15, EGR3, IFI44L, S100A1, STX3, ITGA6, TIMP2, ASAH1, HLA-A, STX7, SERINC5, INPP5F, SIPA1L2, HLA-C,
EDNRB, CDK2, ANKH, HMGA2, PROS1, ITGA7, IL13RA1, IL1RAP, GSN, AP1S2, A2M, CCN3, TUBB2B, TBC1D7, PCSK1, TYR, SLC7A8, CFI, CTNNB1, SH3BP5, NAV1, MX1, FOS, RNF157, STOM
